SBI-0640756_CFPAC-1
Homo sapiens, Harmonizome dataset Tahoe Therapeutics Tahoe 100M Perturbation Atlas

SBI-0640756 perturbation in CFPAC-1 cell line (Tahoe Therapeutics)

Set type: drug perturbation
Association: gene-drug perturbation associations by differential expression of gene following drug perturbation
Measurement: gene expression by RNA-seq

Increased expression (100):
IGFBP3, AKAP12, HSP90AA1, SP100, HLA-B, LAMB3, IFI6, STC1, PFKFB3, ENO1, CP, RPL37A, EIF1, CALM1, DDIT4, ARHGAP5, RAB7A, SERPINA1, DTNA, RPS3, APOL1, STC2, KRT19, ANGPTL4, IFI27,
RABGEF1, KIAA1217, CALM2, BLZF1, IFITM1, FA2H, HLA-A, LRRFIP1, IFI44L, RPL4, PMP22, INTS6, PLAT, ZMIZ1, PPARD, HSP90B1, ABTB2, RPS12, ZFP36L1, PPP1R13B, THBD, AKAP9, ENO2, PTPRF, SEMA7A,
CAPRIN2, ABL2, PKM, HSP90AB1, EGR1, SRRM2, SACK1A, GPATCH2L, VIM, RPL37, ASPH, JUN, GYS1, MMP14, ITGB4, NCOR2, BAIAP2L1, RPS27, ADAM8, SLCO4A1, PTMA, RPL31, RACK1, CLIP1, BZW1,
PLXNA3, RPS8, HSPH1, TIMP2, EPAS1, SLCO1B3-SLCO1B7, OTUD5, ISG15, ERRFI1, S100A11, TMC5, MAP3K13, ZNF638, ANKRD12, ZNF511, HIVEP2, SEC24A, HNRNPDL, AFF4, AHNAK2, NEDD4L, SPSB1, HAP1, SERPINE1, PPFIA1

Decreased expression (100):
GAPDH, ERO1A, FNDC3B, SAMD4A, MT1X, SYNE2, ARHGAP26, TSC22D2, HIF1A, GPRC5A, FHIP1A, ITGB1, MYOF, EFNA5, UBC, APP, NAMPT, TMSB10, TXNIP, TMSB4X, RAB1A, P4HA1, INPP4B, POTEF, SMAD3,
FUT8, PTPN14, CD47, ADAM9, TRIO, RAD51B, TOP2A, STAT1, CCNL1, EHBP1, CCNY, MT2A, SEMA3A, MACC1, MAML2, PDIA3, AHNAK, NDRG1, GPCPD1, KLF6, YWHAZ, TBL1XR1, OSMR, BCAT1, ACTG1,
ARRDC3, RBPJ, EPS8, NRP1, FLNB, CEMIP, RTN4, UGCG, TMEM123, NHS, ALDH1A3, FAM3C, ITGA6, TANC2, SPTBN1, KDM5B, SMYD3, SPATS2L, ANXA2, DSG2, HNRNPC, NPEPPS, TMBIM6, PARD3, LAMA4,
WAC, SFTPA2, FAT1, DHX15, ITGA2, NT5C2, PICALM, GSK3B, LGALS3, ANXA11, NRIP1, KANSL1, CD2AP, FAM13A, SLC12A2, RPS23, NFKBIZ, FXR1, PFKP, QKI, MYO1E, EREG, RPLP0, CXCL8, CDK6
